# GSE161295_2_v_1_cdk8_mouse

Organism: Mus musculus (genes given as human orthologs)
Source: Harmonizome dataset RummaGEO Gene Perturbation Signatures
Set type: gene perturbation
Association: gene-gene perturbation associations by differential expression of genes across RNA-seq samples from NCBI GEO
Measurement: gene expression by RNA-seq

shrna cdk8.1830 dmso replicate cell line e0771 knockdown cdk8 agent âx80x93 triple negative breast cancer vs shrna cdk8.1830 senexin b replicate cell line e0771 knockdown cdk8 agent âx80x93 triple negative breast cancer (RummaGEO, )

Increased expression (62):
- VAMP5 (vesicle associated membrane protein 5)
- SYNM (synemin)
- SPMIP3 (sperm microtubule inner protein 3)
- CALD1 (caldesmon 1)
- PLK2 (polo like kinase 2)
- PPP1R16B (protein phosphatase 1 regulatory subunit 16B)
- GPRC5B (G protein-coupled receptor class C group 5 member B)
- PADI2 (peptidyl arginine deiminase 2)
- FOXC1 (forkhead box C1)
- SGK1 (serum/glucocorticoid regulated kinase 1)
- CNN2 (calponin 2)
- TMEM123 (transmembrane protein 123)
- ACTA2 (actin alpha 2, smooth muscle)
- SCARB1 (scavenger receptor class B member 1)
- GAL3ST4 (galactose-3-O-sulfotransferase 4)
- CSRP1 (cysteine and glycine rich protein 1)
- DSTN (destrin, actin depolymerizing factor)
- PDLIM5 (PDZ and LIM domain 5)
- GRM2 (glutamate metabotropic receptor 2)
- BRI3BP (BRI3 binding protein)
- COL1A1 (collagen type I alpha 1 chain)
- SERPINF1 (serpin family F member 1)
- FGFRL1 (fibroblast growth factor receptor like 1)
- HECA (HECA ribonucleoprotein granule regulator)
- KNOP1 (lysine rich nucleolar protein 1)
- GTF2H1 (general transcription factor IIH subunit 1)
- NADK2 (NAD kinase 2, mitochondrial)
- ADAD2 (adenosine deaminase domain containing 2)
- OR52R1 (olfactory receptor family 52 subfamily R member 1)
- LCP1 (lymphocyte cytosolic protein 1)
- EFEMP2 (EGF-like fibulin extracellular matrix protein 2)
- EFNB1 (ephrin B1)
- CDS1 (CDP-diacylglycerol synthase 1)
- LSP1 (lymphocyte specific protein 1)
- HOXD10 (homeobox D10)
- ACTG2 (actin gamma 2, smooth muscle)
- TPM1 (tropomyosin 1)
- LIMA1 (LIM domain and actin binding 1)
- MSRB3 (methionine sulfoxide reductase B3)
- P4HA2 (prolyl 4-hydroxylase subunit alpha 2)
- PJVK (pejvakin)
- CAV1 (caveolin 1)
- COTL1 (coactosin like F-actin binding protein 1)
- TPM2 (tropomyosin 2)
- NPTX1 (neuronal pentraxin 1)
- RUVBL2 (RuvB like AAA ATPase 2)
- RETN (resistin)
- MYL9 (myosin light chain 9)
- SH3KBP1 (SH3 domain containing kinase binding protein 1)
- OR6K2 (olfactory receptor family 6 subfamily K member 2)
- CDH3 (cadherin 3)
- RSU1 (Ras suppressor protein 1)
- DNAJB8 (DnaJ heat shock protein family (Hsp40) member B8)
- POU6F1 (POU class 6 homeobox 1)
- ADM (adrenomedullin)
- IFT81 (intraflagellar transport 81)
- PDIA6 (protein disulfide isomerase family A member 6)
- GADD45A (growth arrest and DNA damage inducible alpha)
- GRB14 (growth factor receptor bound protein 14)
- PCDHA5 (protocadherin alpha 5)
- PDLIM4 (PDZ and LIM domain 4)
- WDR1 (WD repeat domain 1)

Decreased expression (43):
- ADAMTS19 (ADAM metallopeptidase with thrombospondin type 1 motif 19)
- AK7 (adenylate kinase 7)
- ANXA2 (annexin A2)
- APOBEC3H (apolipoprotein B mRNA editing enzyme catalytic subunit 3H)
- APOBR (apolipoprotein B receptor)
- AQP1 (aquaporin 1 (Colton blood group))
- ARHGDIB (Rho GDP dissociation inhibitor beta)
- ARL11 (ARF like GTPase 11)
- CARD10 (caspase recruitment domain family member 10)
- CARHSP1 (calcium regulated heat stable protein 1)
- CASTOR2 (cytosolic arginine sensor for mTORC1 subunit 2)
- CPEB4 (cytoplasmic polyadenylation element binding protein 4)
- DUSP3 (dual specificity phosphatase 3)
- EHD2 (EH domain containing 2)
- EHD4 (EH domain containing 4)
- EIF2AK2 (eukaryotic translation initiation factor 2 alpha kinase 2)
- EPS8L2 (EPS8 signaling adaptor L2)
- ETV4 (ETS variant transcription factor 4)
- F2RL1 (F2R like trypsin receptor 1)
- FBXW10 (F-box and WD repeat domain containing 10)
- FXYD5 (FXYD domain containing ion transport regulator 5)
- GPRC5A (G protein-coupled receptor class C group 5 member A)
- H1-0 (H1.0 linker histone)
- HDAC6 (histone deacetylase 6)
- HMGA1 (high mobility group AT-hook 1)
- HNF4G (hepatocyte nuclear factor 4 gamma)
- LGALS3 (galectin 3)
- LGMN (legumain)
- MCU (mitochondrial calcium uniporter)
- MFGE8 (milk fat globule EGF and factor V/VIII domain containing)
- OPTN (optineurin)
- PSMA1 (proteasome 20S subunit alpha 1)
- RAX (retina and anterior neural fold homeobox)
- RNH1 (ribonuclease/angiogenin inhibitor 1)
- SERPIND1 (serpin family D member 1)
- SIGIRR (single Ig and TIR domain containing)
- TEC (tec protein tyrosine kinase)
- THPO (thrombopoietin)
- TINAGL1 (tubulointerstitial nephritis antigen like 1)
- TK1 (thymidine kinase 1)
- TRIM54 (tripartite motif containing 54)
- UBXN8 (UBX domain protein 8)
- WNT7B (Wnt family member 7B)

Study: GSE161295
Link: https://rummageo.com/term-search?q=GSE161295
